Organism: Homo sapiens
Source: Enrichr library LINCS L1000 Chem Pert
Set type: genes differentially expressed after treatment with a drug or compound
Resource: https://clue.io/

Up-regulated or higher (46):
- CXCL2 (C-X-C motif chemokine ligand 2)
- JAG1 (jagged canonical Notch ligand 1)
- JUN (Jun proto-oncogene, AP-1 transcription factor subunit)
- SRPX (sushi repeat containing protein X-linked)
- TBX2 (T-box transcription factor 2)
- PLIN2 (perilipin 2)
- PERP (p53 apoptosis effector related to PMP22)
- N4BP2L2 (NEDD4 binding protein 2 like 2)
- BCL11A (BCL11 transcription factor A)
- DARS1 (aspartyl-tRNA synthetase 1)
- IGF2BP3 (insulin like growth factor 2 mRNA binding protein 3)
- SOSTDC1 (sclerostin domain containing 1)
- ANGPT1 (angiopoietin 1)
- EXOSC4 (exosome component 4)
- F2RL1 (F2R like trypsin receptor 1)
- CBLB (Cbl proto-oncogene B)
- EGR3 (early growth response 3)
- JADE2 (jade family PHD finger 2)
- GULP1 (GULP PTB domain containing engulfment adaptor 1)
- TM4SF1 (transmembrane 4 L six family member 1)
- SLC38A2 (solute carrier family 38 member 2)
- TGFBR2 (transforming growth factor beta receptor 2)
- NOTCH2NLA (notch 2 N-terminal like A)
- GPAA1 (glycosylphosphatidylinositol anchor attachment 1)
- ID4 (inhibitor of DNA binding 4)
- PLTP (phospholipid transfer protein)
- CCN2 (cellular communication network factor 2)
- NRN1 (neuritin 1)
- WASHC4 (WASH complex subunit 4)
- MEF2C (myocyte enhancer factor 2C)
- ZBTB16 (zinc finger and BTB domain containing 16)
- GPM6B (glycoprotein M6B)
- ZBTB20 (zinc finger and BTB domain containing 20)
- PLA2G2A (phospholipase A2 group IIA)
- STX1A (syntaxin 1A)
- NNMT (nicotinamide N-methyltransferase)
- RAB3GAP2 (RAB3 GTPase activating non-catalytic protein subunit 2)
- CLEC2B (C-type lectin domain family 2 member B)
- PLSCR4 (phospholipid scramblase 4)
- SPRY1 (sprouty RTK signaling antagonist 1)
- NEDD9 (neural precursor cell expressed, developmentally down-regulated 9)
- DLX5 (distal-less homeobox 5)
- TFPI (tissue factor pathway inhibitor)
- EGR1 (early growth response 1)
- DCN (decorin)
- LOC100272216

Down-regulated or lower (29):
- CCL5 (C-C motif chemokine ligand 5)
- CCND2 (cyclin D2)
- CDC25A (cell division cycle 25A)
- CLGN (calmegin)
- CRABP2 (cellular retinoic acid binding protein 2)
- CXCL10 (C-X-C motif chemokine ligand 10)
- CXCL11 (C-X-C motif chemokine ligand 11)
- DDIT4 (DNA damage inducible transcript 4)
- DHRS2 (dehydrogenase/reductase 2)
- EPB41L3 (erythrocyte membrane protein band 4.1 like 3)
- FGL2 (fibrinogen like 2)
- GPRC5A (G protein-coupled receptor class C group 5 member A)
- GREM1 (gremlin 1, DAN family BMP antagonist)
- HSPA1A (heat shock protein family A (Hsp70) member 1A)
- IFITM1 (interferon induced transmembrane protein 1)
- MMP10 (matrix metallopeptidase 10)
- MSMB (microseminoprotein beta)
- MXRA7 (matrix remodeling associated 7)
- NCF2 (neutrophil cytosolic factor 2)
- NME4 (NME/NM23 nucleoside diphosphate kinase 4)
- NR2F6 (nuclear receptor subfamily 2 group F member 6)
- PAN2 (poly(A) specific ribonuclease subunit PAN2)
- PPP1R3C (protein phosphatase 1 regulatory subunit 3C)
- PRKCH (protein kinase C eta)
- RBP1 (retinol binding protein 1)
- RNH1 (ribonuclease/angiogenin inhibitor 1)
- SLC16A3 (solute carrier family 16 member 3)
- SOX11 (SRY-box transcription factor 11)
- ZNF652 (zinc finger protein 652)

Set: LJP005 HS578T 3H-torin-2-0.12
